# CRCGN015_MCF10A.TP53.M_24H:D17

Organism: Homo sapiens
Source: Harmonizome dataset Carcinogenome Chemical Perturbation Carcinogenicity Signatures
Set type: small molecule perturbation
Association: gene-small molecule perturbation associations by differential expression of gene following small molecule perturbation
Measurement: gene expression by L1000 assay

n-butyl chloride 34.33 um perturbation at 24 h in MCF10A.TP53.M (Carcinogenome)

Increased expression (470):
TLR4, AGL, GATA3, TGFBR2, APBB2, GASK1B, SRC, TES, LILRA6, WIF1, P2RY13, PLA2G15, TLR8, DAND5, MS4A4A, MAP3K1, CAVIN2, FPR2, PTPRJ, DENND2D, PLA2G2D, UTRN, SRPX, IL33, C5AR1,
PTPN14, CPSF4, PDCD1LG2, TLCD3A, ALAS1, LILRB4, MCTP1, PKIA, HIPK3, CALCRL, FABP4, CORO7-PAM16, ABCA6, FKBP5, BTN1A1, GIMAP6, LYVE1, SLC6A6, MELK, TMEM94, GRB7, RNFT1-DT, C3AR1, MARCHF1, THBS1,
FOXJ3, C1QB, GIMAP4, ST8SIA4, NPL, TLR1, ASAP1, TGFBR1, CLDN18, TFCP2, ALOX15B, DCBLD2, MTMR14, PRRX1, MYCT1, C1QA, NFIB, ALDH1A1, DYNC1LI1, FCGR3B, FPR1, SNAP23, GGT5, CCR5, KCNJ2,
CPA4, SH3BP1, ENG, FN1, ATG7, UBE2D1, APOL1, TLR5, KIF15, HEY2, IGSF6, AMPD1, MANSC1, GTF2B, PVR, FPR3, PTPRZ1, MAN2B2, VWF, PTPRN2, VSIG4, CHCHD7, TLR2, CD302, ADAMDEC1,
VEGFD, LMAN1, DPYD, CBL, SLCO2B1, CR1, ADAM17, CXCR6, MERTK, EXOSC5, GNA13, ARAP3, GBP1, ADH1B, HERC6, ADORA3, ART4, COL8A1, CCL14, MTX2, ZEB2, NLRP1, CCR2, LILRB5, UBA3,
CCR1, KCTD20, STX11, CCL13, ELL2, KANK1, IRAG2, MAP3K7CL, RBMS3, SMARCA2, PBX1, EPAS1, CRELD2, CLEC4A, EMCN, ARID4B, COPS5, CCL8, CCNE2, CXCR2, ACE, DNAJB4, ERBIN, F13A1, PDGFC,
CAPN7, STRN4, TCN2, UQCC1, AQP9, GPRC5B, CSF2RB, APOL3, AGPS, ATP1A2, FAM3C, UNC13D, BOLA2B, COL17A1, PDK4, PLEKHO2, CCDC6, CLEC7A, ZNF134, GZMK, ADAM15, TPST1, SIGLEC1, PLEKHM2, GTF3C3,
TMED5, PLSCR4, TBC1D31, TOR4A, BMAL2, CDH2, TFEC, CMKLR1, SLC38A6, CCDC91, LGALS4, AOAH, MEOX1, TSPAN8, SAMHD1, SMYD2, ATAD2, LILRB1, DOCK4, TCAP, LALBA, RAB5A, SIRPA, SLTM, NOTCH2,
CD36, SIRPG, MCL1, EFEMP1, SRI, TSG101, CAND2, KCTD12, MAP4K3, TNFRSF10C, ALCAM, MNDA, ADRA2A, LOC124900388, NSMCE4A, HCLS1, MSR1, CASQ1, IL1R1, HLA-DRB4, SAMD9, MAGI1, BMP6, ADIPOQ, TENM1,
SLC4A8, PPM1D, KLF5, ZNF227, CILP, EIF4ENIF1, TRIM49D2, GZMA, IL1R2, CTSS, GABRP, RPF1, EPS15, RHOBTB2, HPSE, ENTPD1, ARAP2, MDFIC, IFRD1, LILRB2, PARN, ASH1L, FGF7, SERPINA3, RYR3,
ASCC2, FOXRED2, PLXNC1, ECHDC1, IRX5, GABRB1, CYB561D2, PIK3C2G, LRP1B, ADPRH, FFAR2, MAP4, SYNM, ITGA2, CCL24, CDKN1B, MMRN2, PTPRM, CCL19, CHST7, RAB20, CDC42EP4, DHX9, ABCA8, TRAK1,
FCGR2A, OMD, TNFRSF11A, ABHD14A, SSBP1, CNGB3, NABP1, EVI2B, HSPG2, CEP170, LCAT, PTPRB, ACSL5, NAP1L3, MYH8, OMG, ABR, LPIN1, UBASH3A, TMOD3, CNKSR1, TGM2, VEGFC, LPL, LYZ,
DYSF, MARCKS, EXOC5, DPT, SGPP1, CFHR2, XPO6, EML4, ATP13A2, RGS18, AHR, CACNA1S, HGS, TM4SF1, DHRS3, CANT1, STARD3, SLAMF1, FOXC2, FBXO46, CD46, SS18, PLCG1, FBN1, EPS8,
LOC124904395, TLR6, ACSL1, FCAR, CD180, CDH12, KYAT3, LEPROT, P2RY14, EMP1, KCTD7, ANKRD55, KLHL21, FZD6, STARD8, AZIN2, SPAST, ARC, AOX1, CD163, PPM1G, LIMK2, CCR3, FAT4, SCYL2,
PHTF2, TYW1, SLC8A1, GMPR2, MRC1, PLXNA2, PARP1, RTCA, MTMR3, CPB1, STX5, CD209, TPM3, GCA, SLAMF8, MGAM, NOTCH4, ABLIM3, EXOC1, PTAFR, SAP30BP, EDAR, ANPEP, UST, RGS7,
PM20D1, IL17RA, SNN, KPNA2, RPE, POGK, ANXA10, MYH1, TFPT, DUSP28, PXDC1, ACTN3, PLA2G7, ESRP2, NADK, HOXA2, NCAN, ZNF480, AHCTF1, SLC38A12, ANKFY1, MGAT4B, PGC, LOC128966601, MFAP5,
LXN, MYOZ2, B3GAT3, SPAG16, SLFN12, WIPF1, NEK2, CDC42EP1, TRIM25, NEK9, TACC2, TMEM164, ATP2A1, TRPS1, LY96, ACTN2, AOC3, EDNRB, TPSAB1, RNGTT, MMRN1, LONRF3, AOC2, ASTN1, ECSIT,
DHX57, MYOG, TRDN, FCER1A, APOL6, TPM1, NBAS, FNDC4, GP6, BHLHE41, FCGR2B, DUOX1, ARHGEF11, RASA3, LOC124905743, MAP3K6, LZTFL1, MYBPC1, NID1, ERC1, CCNF, SLC39A7, PDE7B, RRAS, DPYSL2,
DKK1, ANKRD44, SCAP, NSMAF, DDX1, PALMD, LTBR, CSN1S1, STX3, MUC5AC, NMRK1, NTM, EXOC2, GIMAP5, PHIP, P2RX5, OSMR, TMEM100, IFI44L, CISH

Decreased expression (267):
PGAM4, AKR7A2, PRPF4, CD81, CLPX, AKR7A3, BSPRY, NR4A2, SLC31A1, TP53, LINC02762, WBP1L, COTL1, CAPZB, BTAF1, ATP6V1G1, ASCC1, POLE3, BDKRB2, RNF5, SIGLEC15, XPA, TDRD7, ANXA6, HDHD3,
SPON2, CDK8, PELO, P4HA1, YJU2B, GHITM, RAB8A, LITAF, MXRA7, ZMYM2, ZNF506, BDKRB1, ARHGAP4, RABL3, PFN1, CAPN2, CENPS-CORT, KIAA0232, NDUFB8, CLDN4, KLK1, P3H4, PGK1, ZDHHC4, GCHFR,
DNAJB14, VCPKMT, TMEM265, PKM, FNBP1, GRID1, THOC1, AGO1, SFXN3, CD37, ASS1, PPCDC, MMS19, RHOF, SCAF11, SNX3, MTPAP, ALAD, NINJ2, CHRFAM7A, SLC25A16, PTEN, DENND1A, TMA16, IL23A,
PARL, ACTR1B, SPRY4, DNTT, ROGDI, LEFTY2, ARMCX6, SLC12A7, DNMT3B, LTC4S, FBXW4, CTSW, CRY1, RPA3, COX15, SIK2, SMIM7, H2BC5, TCTN3, AVPI1, ZNF331, MED7, DUSP14, MSRB1, MSRB2,
H2AC19, NUDT15, CENPT, ENO1, CACNB2, CS, LRRC42, TGDS, MRPL57, TMEM106C, CKB, CD248, NEUROG1, CCS, ILK, PLEKHA1, NOPCHAP1, TOR1AIP2, EIF3E, ARL2BP, MTCH1, CCL22, USP14, MPHOSPH9, COL6A2,
TMEM51, SNAI1, RBM12B, FAM149A, TUBA4A, OGDHL, PRR13, DENND2B, TESK2, TK1, QPRT, CLEC11A, ALG11, LARP1, BCORL1, IL3RA, SNED1, SEPHS1, GLRX5, KLHDC4, MSRA, PPM1A, CRABP2, UQCRB, MBD5,
FIP1L1, CAMK2N1, CACNA1F, PIEZO1, AP3S1, GRM4, HILPDA, ZNF248, CNOT9, CTSA, TOR1B, TEAD1, KRT16, GPRC5C, PRPSAP2, NRIP3, AK8, ZBTB24, BRD9, RAB11FIP5, HLA-G, ANAPC2, CLCNKA, LSM4, ASPHD1,
KCNK5, GLO1, TMEM106B, ABCA2, EBAG9, NCKIPSD, LOC102724428, PRKCQ, CYB5R3, CAPNS1, IGFBP5, NELFCD, REEP1, NPTN, GSE1, PGCKA1, BCL2L13, FXYD6-FXYD2, VKORC1, XKR8, PDZD8, TERF2, CNGA1, SOD3, RIOK2,
CREM, GOLM1, CXCL8, ARHGAP32, SYNDIG1, OXR1, TLE2, RETREG2, HNRNPA0, FMNL1, PLP2, LCMT2, XAB2, DIP2C, FLT3, MMP13, SIPA1, HMBOX1, IL2RG, WHRN, DDAH2, UNC119B, KLHDC8A, RPN2, MRS2,
ZBTB25, PANX1, ALDH18A1, ARF3, BANP, PARP16, TPI1, GDPD3, SEC61A2, ENO2, ZBED1, ZNF146, ENPP4, SLC2A1, TRIM8, CCT6B, RUNX3, RC3H2, MRPL42, CNNM4, TGM1, MATN4, AIMP2, SHMT2, CHAF1B,
ZNF562, EPHX3, PRCP, MGRN1, THNSL2, FXYD2, TBL1X, THY1, SSBP3, SH2D1A, ATG16L1, RBM38, LSM2, DUSP5, PDS5B, HINT1, TCP11L1
